Gene set: CPC004 HA1E 6H-dcpib-10.0
Species: Homo sapiens
Database: Enrichr library LINCS L1000 Chem Pert
Set type: genes differentially expressed after treatment with a drug or compound
Resource: https://clue.io/

Up-regulated or higher (71):
CTNNAL1, ANAPC5, BDH2, HAB1, NPAS2, ACSF2, YRDC, RETSAT, PRDM10, TBC1D1, NR2F6, EPS8, CUL9, CYP2E1, PMP22, NRG1, TJAP1, ABI2, CDC14B, CYCS, NRXN2, TM4SF1, ITGB3, TRPM3, PHKA1,
NPBWR2, JMJD7, HUNK, DCAF11, NPM1, DDX31, ZNF232, HMOX1, ATP5F1D, HTR5A, MARS1, NOX4, PTMA, CXCL2, APLNR, WDR7, SMYD3, QKI, HLA-DRA, IGLV6-57, BIRC5, NR4A2, NPAS1, KAT7, DNMT1,
TEX264, PREPL, PRDM16, HUS1, RFC5, TGFBR2, APMAP, TRAM2, CXCR5, NPM3, IL27RA, GRIN1, ITPR1, ITGBL1, PSMB5, ST3GAL6, FGF14, IDUA, AAK1, COPS7B, HSPG2

Down-regulated or lower (36):
HADHB ELP4 FRS2 BLOC1S1 ACACB SOX11 ATP5PO CEP85 CALCB ADCY2 ETV5 EHD1 PLXNA1 ABHD5 NTRK2 SGCB DOCK5 CACNB1 COMT FOS CGREF1 AQP1 CACNG4 RFX1 TNFRSF4
CAPNS1 CLDN7 HESX1 PPP1R17 BCR CAPRIN1 CAMK2A ATG3 SLC22A1 DENR GRWD1
